Organism: Homo sapiens
Source: Enrichr library L1000 Kinase and GPCR Perturbations
Set type: genes differentially expressed after knockdown, knockout, mutation or overexpression of the named gene
Resource: https://clue.io/

Up-regulated or higher (300):
ABCF2, ABRAXAS2, ABT1, ACOX1, ACSL6, ACTG1, ADAM5, ADARB2, ADGRB3, AGBL3, AKAP6, AMELX, ANKLE2, ANKRD36BP2, ASCL3, ASMTL-AS1, ATP2B3, ATP6V1D, AVPR1B, BARX2, BEGAIN, BPY2, BTRC, C12orf43, C1orf50,
C2orf42, CA5B, CASS4, CATR1, CBLL1, CBX2, CCDC144A, CCDC85C, CCN1, CD226, CDADC1, CDH20, CFAP43, CFAP68, CHRNA4, CHRNE, CLK3, CMKLR2, CNOT4, COL19A1, COX10, CPLX2, CRHR2, CRYBA1, CYLC1,
DAGLA, DAO, DDAH1, DDR1-DT, DDX28, DELEC1, DGKE, DHX34, DISC1, DLGAP1, DLGAP2, DMRT1, DRD2, DRD3, EFR3B, ELOA2, EPHA5, ERC2-IT1, ERP44, ETV3, FAM13C, FAM224A, FAS, FASTKD4, FBXO22,
FBXO4, FCGR1A, FKBPL, FLJ20712, FOXD2, FOXL1, FOXN3-AS2, FSCN2, FSTL4, GARNL3, GAS2L1, GCM2, GLP2R, GNAI1, GNRH1, GP6, GPC1, GPR4, GPR50, GPR85, GPX5, GRIP1, GRM5, GSN-AS1, GYPE,
H3-4, H3C1, H4C6, HARS2, HCRT, HCRTR1, HERC2P3, HOXB8, HOXD12, HRH4, HS3ST3B1, HTR4, HUS1, HYDIN, IBTK, IFNA16, IFNA2, IFNA5, IGF1R, IKBKB, IKZF1, IMPG1, INSL6, INTS7, IRGQ,
ISG20L2, IST1, JAK2, JPH3, KCNJ10, KCNJ4, KCNV2, KHDC4, KIR3DX1, KLHL36, LIMK2, LIN37, LMTK2, LOC100131510, LOC1720, LOC257152, LOC57399, LY6G6E, LZTS1, MAGEB4, MAN1B1, MAP1A, MAP3K13, MARK2, MATN1,
MC5R, MCF2, MCPH1, MEAK7, MED8, MELTF, MGC13053, MLL4, MLNR, MMS19, MON1B, MORC1, MPIG6B, MTHFR, MTMR7, MTNR1A, MYO10, MYO7B, NCS1, NENF, NINJ1, NOL10, NOS1, NPVF, NPY2R,
NR3C1, NRG2, NSD3, NTN1, NUDT9, NUP50, OPN1SW, OPRM1, OR2B6, OR2J2, OR7C1, OSGIN2, PAPOLB, PCDHB17P, PCDHGA1, PCDHGA11, PDE10A, PDE12, PDGFB, PDZD7, PEAK1, PIK3C3, PKNOX2, POM121L2, PPARA,
PPIA, PPP2R2D, PRDM9, PSG11, PSORS1C1, PTH, PURG, QSER1, RALA, RARS2, RBM48, RBMY2FP, RBPJL, RCVRN, RFPL1, RGS12, RIF1, RLBP1, RND3, RNF216, RNF25, RNF8, SCN10A, SERPINA3, SHH,
SIGLEC8, SLC1A4, SLC4A10, SLC5A7, SLC7A4, SLCO5A1, SNAPC3, SNAPC5, SNTB2, SPACA1, SPO11, SPRYD7, STAM2, STMN3, STX6, SYCE1L, TAF7L, TAGLN, TBC1D13, TBC1D22B, TBCCD1, TBXA2R, TCL6, TCP11L1, TEF,
TEP1, TEX12, TF, THAP9, TLL1, TLR6, TLX2, TLX3, TNR, TP53AIP1, TPRA1, TRAF3IP2, TRAF6, TREM1, TRIM29, TRMT44, TRPC5, TSSK1B, TTTY2, UBOX5, URGCP, VIM, VN1R1, VPS26C, VPS50,
VPS53, WAPL, XRCC6, XYLB, ZBTB33, ZCCHC4, ZNF132, ZNF155, ZNF174, ZNF197, ZNF205-AS1, ZNF234, ZNF343, ZNF355P, ZNF440, ZNF471, ZNF480, ZNF484, ZNF674, ZNF749, ZNF79, ZNF81, ZPR1P1, ZSCAN12, ZXDB

Down-regulated or lower (300):
SETD2 TCF3 PKNOX1 NUDT7 UBP1 RNF185 POU4F2 CDKN2A GSK3A ATAD5 ACTN3 ADAM30 CRYBB2P1 SLC9A5 ZNF75D ARVCF PHF8 IGLV6-57 SLC66A3 SON RPL10 CCT6B ATN1 DSCC1 LIPE
HDAC7 CALM3 RECQL4 IKZF4 CZIB GNG13 TOMM40 PPP1CC MOS CADM4 RERE SRF KDM8 POFUT2 INTS11 CCDC57 TUBA3C VRTN TJAP1 KLF12 ZC4H2 NPY5R DNAJC9 CETN1 MKS1
FOXP3 PDCD1 DKFZP434A062 ZBTB14 FAM153A DPF3 KIF20B OPRL1 SLC6A5 TSC2 LZTR1 TMEM151B C14orf93 BCL2 DRD4 GRIP2 C2orf68 ZNF221 MYT1 COPS7B HMX1 NCAPH WIF1 DOP1B CRHR1
OXCT2 TRAPPC9 FAM182A WDR48 HCFC1 CIT ACAD10 CARD10 ENSA PRR34 NCR1 SMAD9 KIFC3 TIMELESS MCM3AP HOXC5 NUP54 DNAJC4 AMELY FUT5 STK11 LINC01565 ROM1 ERCC6L CRX
CCNK R3HDM1 PRSS53 LINC00474 GPR135 GPR137 MBD3 RPP14 KSR1 SETD1A GPR31 SLC30A5 SLC13A4 INCENP TP53I11 ZSWIM8 G3BP2 PRR14 ESR1 PSD PARP1 USP7 UNC119 ZNF710 LHX1
GHSR ANGEL2 GCGR OR6A2 SLC12A4 REM1 BIRC5 MPPED1 OR3A3 TEX14 CST8 OPRD1 NCAPD2 PCNX2 SIRT1 NKX6-1 KLHL18 CACNA1F PSMD6 SREK1 SCLY ADAM20 SIPA1L3 RMND5B ZNF358
EFCAB6 TADA3 DNAH2 CNTRL OCLM HAUS5 GNAT1 PDHA2 COPS3 ARSD ASIC4 SOCS3 OSBPL10 SIGLEC7 FKBP6 HDAC3 ITPK1 PIGQ G6PC2 ID2 PICK1 PGRMC1 RPS17 CACNA1I HMGB3P1
SUZ12 SARS2 CIC QRICH1 CACNA1C F2RL3 NOL9 LOC79999 PIGL PKDREJ H6PD NCAPH2 ATRX PDHB C1orf159 ACE PCDHGA9 SMPDL3B TAF9B PSME3IP1 ZNF215 KCND1 FAM120C CEND1 PASK
IL22 NF1 CSDE1 NUBP2 USP29 NR4A1 ERBB3 ZFHX2 ZNF444 SHPK SPATA6 TRBC2 KRT38 GNAT3 OR1F1 FAM90A1 FNDC8 PTCH2 OBSL1 ARHGEF38 CD101 IFT81 LINC03124 NPHP4 IL21
FASLG MIIP HUWE1 HAB1 KXD1 TMEM97 DENND6B TUG1 DHRS12 NSD1 CEACAM3 MTA1 CHRNA10 REEP2 KCNAB3 RASGRP2 H3C12 CFAP410 CYP2A13 AGFG2 ZBTB22 TRPA1 USP32 EYA3 PNPLA2
ZNF768 PRPSAP2 LILRA1 LMAN1L MTOR TRD CACNA1B WRNIP1 STEEP1 HCG26 MBL1P C14ORF56 TRIM17 NUP107 RPL32 PAOX GGCX UFL1 DCAF8 USP6 CLASP2 LOC100506571 RORC MUC3A LOC100506469
AOC4P KCTD2 KLK1 TPSD1 SRCAP HMGB1 GUCY1B2 PLA2G3 GUSBP11 BUB1 CELSR3 IAPP AMN ZSCAN2 OR12D3 CHRD NT5C FANCA GIPR MTNR1B GPR132 LOC100506162 LOC100507619 FAM76A GFRA3

Gene list: MAPK1 knockdown 96h HA1E
